# GSE218500 0 V 3 RUXOLITINIB MOUSE

Organism: Mus musculus
Source: Enrichr library RummaGEO DrugPerturbations 2025
Set type: genes differentially expressed after treatment with a drug or compound
Resource: https://rummageo.com/

Up-regulated or higher (167):
Abca9, Abl2, Abtb3, Acss1, Acss2, Actn1, Aff4, Ampd1, Amz1, Aoc2, Atg14, Atpsckmt, Auts2, Bace1, Brat1, Brip1, Card6, Cbl, Cdc42se2, Cdk19, Cdk20, Cerk, Ciroz, Cnksr3, Col11a2,
Col20a1, Cpm, Cux1, Ddc, Dgka, Dnase1, Dntt, Dph5, Dse, Dyrk2, Eef2k, Enc1, Entrep3, Ets2, F2rl1, Fam174b, Fam78a, Fbxl12, Fbxo24, Filip1l, Fntb, Foxo1, Foxp1, Galnt10, Gatad2b,
Ggt5, Grap2, Grm6, Gstk1, Hid1, Hmbox1, Hmg20a, Hsdl1, Ice1, Ift172, Ift80, Il6ra, Il6st, Itgae, Jak1, Jmjd1c, Kcna2, Kdm7a, KIAA0040, Kmt5b, Ksr2, Lef1, Lman1l, Lratd2, Lrrc75b,
Lypd6b, Map3k3, Mdc1, Mettl8, Mettl9, Mob3b, Msgn1, Mycbp2, Mylpf, N4bp2, Ncln, Nrp2, Ntrk3, Oplah, P2rx4, Pdcd4, Perm1, Phf21a, Pik3cd, Pik3ip1, Pik3r3, Plat, Plekha6, Plekhn1, Ppp2r5a,
Prkd3, Prr22, Prrg1, Ptgir, Ptprf, Qpct, Rapgef4, Rapgef6, Rara, Rbpms, Rcsd1, Rdh5, Rflnb, Rgcc, Rgs11, Rmnd1, Rnd3, Rnf144a, Rnf38, Rptor, Rras2, Rreb1, Rufy4, S1pr1, Sbf2,
Sec31b, Selenop, Sema4g, Sgms1, SIAH1, Ski, Skil, Slc11a2, Slc12a7, Slc49a4, Smco3, Snx29, Spice1, Spsb1, Ssh2, St6gal1, St8sia1, Stk38, Stk4, Sulf2, Sun2, Syde1, Tanc1, Tdrkh, Tet1,
Tgfbr2, Trat1, Tspan9, Tspyl2, Uros, Usp11, Usp22, Vamp1, Vkorc1, Xpc, Zcwpw1, Zeb1, Zfp592, Zfp652, Zmynd11, ZNF831, Znrf3

Down-regulated or lower (443):
St6galnac3, Lypla1, Stk39, Pbx3, Adap1, Ncoa1, Ppa1, Nap1l1, Abracl, Gpr162, Ube2s, Sms, Psma5, Spint1, Dnajc9, Prdx2, Uba2, Strap, Kif20b, Dut, Ank3, Lclat1, Tfg, Rpa3, Cenpw,
Prim1, Knstrn, Cmtm4, Apobec2, Rfc5, Fanca, Rfc3, Srgap3, Spcs1, Ptpn13, Mpp2, Pxmp2, Sack1g, Hdgf, Sytl3, Fam185a, Eloc, Tnfsf14, Nrp1, Rps6ka4, Capns1, Tulp4, Mrpl4, Lag3, Spmip7,
Desi1, Ssb, Inppl1, Dipk1b, Cacng8, Mcm5, Fdxr, Chsy1, Ska2, Slc4a8, Tspan31, Cenpa, Naa20, APOBEC3H, Arhgef9, Inpp1, Mtch1, Alyref, Chst2, Atxn1, Cibar1, Tmem97, Nmb, Rcc1, Wipf1,
Slc22a15, Eci2, Ppp2r5c, Myo1e, Nampt, Dpagt1, Unc119b, Cela1, Pmm1, Slamf7, Runx2, Ahcy, Ap1s3, Ttc39b, Elof1, Esd, Rnf216, Dpysl3, Adgrg1, Rap1a, Syngr2, Atg9b, Pcbp4, Psma1, Syne3,
Lgals3bp, Fzr1, Asf1b, Arf4, Ppp1r8, Gpld1, Perp, Pgd, S100a4, Slc52a3, Poc1a, Ndufv2, Il21, Crybg3, Rps27l, Trpc1, Trps1, Slc29a1, Irf2, Tceal9, Adam19, Rbbp8, Gmnn, Fam110a, Hip1r,
Trip13, Fah, Isg20, Lpin3, Prim2, S100a6, Hprt1, Sdccag8, Hat1, Abhd4, Nkg7, Atp5mc3, Stard4, Maf, Blvra, Sack1h, Jazf1, Gdf11, Gnptab, Anxa9, Gas2, Pdcd1, Id2, Hic1, Cables1,
Rpa2, Dynll2, B4galt5, Prex1, Mdfic, Ap1s1, Prelid3b, Gipc3, Tmem120a, Cdc123, Hsf4, Snai3, Zdhhc2, Klf10, Aplp1, Qsox1, Plpp2, Smap1, Ap2a1, Dbf4, Baz1a, Dclk2, Caprin1, Enpp1, Mrpl16,
Ncapd2, Nsmaf, Nln, Rom1, Gtsf1, Xpnpep1, Dsn1, Txn1, Ehbp1l1, Mtch2, Gdi2, Gapdh, Marcksl1, Acsl5, Hip1, Kctd17, Idh3a, Psmb2, Vps29, Smyd1, Hmgn5, Kif19a, Tjp3, Map4k1, Syt11,
Nop9, Nelfe, Usp1, Tmem38b, Ezh2, Eif4h, Scpep1, Arl1, Smco4, Arsb, Niban1, Phf5a, Alcam, Pals2, Txndc17, Clgn, Gabarapl1, Psma6, Lpgat1, Amigo1, Rwdd2b, St14, Fabp5, Casp3, Rab19,
Mtmr1, Rnh1, Zfp821, Slc66a3, Lrp10, Cnih2, Cpt1a, Trafd1, Mrps6, Psmd1, Xrcc5, Myd88, Kdm4a, Lsr, Enkd1, Sar1b, Pou2f2, Phactr2, Dusp14, Fbxo44, Sh3bp2, Chtf18, Ptpn3, B9d1, Smpdl3b,
Txnl1, Lgals3, Stat1, Pabpc1l, Tmprss6, Tnip3, Gmps, Misp3, Lgalsl, Ptger4, Nfatc1, Snrpd1, Batf, Ptpn11, Nos1, St6galnac6, Dusp4, Shmt1, Efhd2, Endod1, Pkn3, Mindy3, Slc25a20, Mad2l1, Vps54,
Ripk3, Vamp8, Psmd13, Ttc16, Lrrk1, Snx25, Rapgef5, Cers4, Trim37, Hopx, Nde1, Pear1, Gpr137b, Nsun7, Hdhd3, Ubxn2a, Hcn2, Slc35e4, Atp5if1, Ociad2, Mllt3, Vmp1, Cdk2ap1, Vsig10l, Fxyd1,
Zan, Tlcd2, Dkkl1, Dcun1d5, Ikzf3, H2ax, Trex1, Itpa, Clic4, Adprm, Swap70, Psmb7, Nup37, Ostm1, Metap2, Tff1, Plek, Naprt, Spats2, Eme1, Pcgf2, Irag2, Usp25, Selenoi, Bora,
Klf8, Prr5, Osbpl3, Hivep3, Lpxn, Tk1, Psat1, Vps36, Dera, Sh2d5, Cobll1, Morn4, Got2, Gna15, Slc37a2, Bspry, Psma4, Hpdl, Rilpl2, Ift52, Arfgap3, Uap1l1, Ccl5, Mrpl40, Psmd14,
Cisd1, Tmem237, Paqr4, Angptl2, Ccz1, Hnrnpll, Tedc1, Mvb12a, Ksr1, Ryr1, Gdpd5, Htatip2, Lamb3, Unc119, Il10ra, Plxdc1, Nab1, Pias3, Snx8, Mfsd2a, Mif4gd, Nsmf, Tigit, Ccdc50, Il2rb,
Plekha2, Sh2d2a, Rrp1b, Ptms, Ceacam16, Ehd4, Tmbim1, Gars1, Etfb, Nrgn, Prdm1, Nfil3, Baiap3, Tnfrsf8, Slc27a2, Gtse1, Ticrr, Syngr3, Jdp2, Alad, Mlkl, SERHL2, Pnpla2, Zbtb32, Lax1,
Fbxw8, Eea1, Nr4a2, Bscl2, Pgap2, Prelid2, Tor1aip1, Pdcd1lg2, Itih5, Rragc, Dlgap5, KIAA1958, Tfdp1, Ifih1, Gale, Stk32c, Recql4, Triobp, Cep89, Ehmt2, Kcnk5, Bcat1, Akt1, Kctd9, Akr1e1,
Etv4, Prr13, Slc9a5, Cdc14a, Rab39b, Cpsf2, Ltk, Bbln, Mrpl20, Chrm4, Ptpn7, Pmaip1, Fkbp5, Cd80, Ppil1, Ndfip1, Ankrd52, Cdc20

Study: GSE218500
